CPC006 LOVO 6H-manumycin a-9.08
Homo sapiens, Enrichr library LINCS L1000 Chem Pert

Set type: genes differentially expressed after treatment with a drug or compound
Resource: https://clue.io/

Up-regulated or higher (170):
ACADL ACTG1 ACTL7A ADARB1 ADH5 AK2 AKAP8L AKIRIN2-AS1 AKR1A1 ALDH3A1 ALDOB AMZ2 ANK1 AOX1 AP1M2 AP2S1 APEH APMAP APOOL APPBP2 ARHGAP25 ARHGEF16 ARHGEF3 ASAP3 ASCC1
ASGR2 ATG3 ATG9A ATP6V0E2 AVEN BSPRY BTD C5 C6orf62 CACNB1 CAPG CAPN10 CASKIN2 CASP1 CCDC144A CCDC25 CCHCR1 CCKAR CCL25 CCND2 CD93 CDC14B CDH4 CDHR1 CDK13
CEP85 CGREF1 CIB2 CNTN1 COPZ2 CORO1A CREB1 CREBBP CXCL9 CYLD DCC DDAH2 DDX28 DICER1 DKK3 DNAI2 DR1 DUSP5 E2F3 EDEM3 EHD1 EI24 EIF2B3 ENDOU ENPP1
EP300 ERLIN1 ESR1 ETV2 FAM149B1 FAM53B FBL FBXL12 GPC1 H2AC11 HDC HEBP1 HLA-DRA HLF HLTF HNF4G HOXB8 HSP90B1 HSPG2 HSPH1 ICOS IDH3A IFNA2 IFNGR1 IGHM
IL13RA1 INTS3 INVS ITGB3 JPT2 KANSL2 KCNMA1 KCNS3 KDM4C KIAA0319 KRTAP9-9 LOXL1 LOXL3 LSM14A LYRM1 MARS1 MAST2 MPC2 MRPL24 MRPL40 NPHP4 NPHS1 NPY NQO2 NR0B1
NR0B2 NR2F6 NRXN2 ODR4 OLFML2B ORC1 P4HA2 PAX8 PDGFRL PHGDH PKP3 PLS1 PNLIPRP2 POLDIP3 POLE2 PPP2R5D PTK2B RAB11B RARB RBCK1 REG1CP RETREG2 RHOV RIMS2 RITA1
RNF34 SERPINA6 SH3BP5 SKIC2 SMC1A ST3GAL6 TBC1D9 TBKBP1 TCERG1 TESK1 TIMCC TLR5 TMEM230 UBQLN2 VWA7 WASHC4 XPNPEP2 YJU2 ZNF329 ZNF586

Down-regulated or lower (81):
ZNF821, FAM184A, ASCL1, BCKDHB, CD47, BABAM2, KLHDC8A, BZW1, PCMT1, CYFIP2, EYA2, OXCT1, DLGAP1, BCL7A, LDAH, MAPKAPK2, DDX3X, EEF1G, EGFR, RXYLT1, LSR, IGSF3, MAPKBP1, ARMC8, PRSS23,
H2BC8, STAT5B, DIPK2B, HTR3A, ADCY9, ZNF83, TNFRSF4, CCNC, ABCC8, ACOT7, DCAF8, MRPL19, PPBP, CRYZ, GFPT1, CPNE3, TRPM3, CDK10, PYY, BRD4, MYL9, DAXX, ZNF862, PAK6, ASB1,
CAPNS1, CYP2C9, LASP1, SMARCA4, GPAA1, FBLN2, RECK, CMPK1, FGF14, FOXM1, CNOT4, ANAPC5, GATA3, HBS1L, EMX1, EBP, CNDP2, FKBP4, HUS1, GP2, RAB11FIP2, PGM5, HLA-DRA, BTF3P11, PPP1R13B,
ANO10, NUS1P3, SGF29, TANC2, DDX47, PAFAH1B3
